Organism: Homo sapiens
Source: Harmonizome dataset LINCS L1000 CMAP Chemical Perturbation Consensus Signatures
Set type: small molecule perturbation
Association: gene-small molecule associations by differential expression of gene following small molecule perturbation
Measurement: gene expression by L1000 assay

Increased expression (2):
- TBX2 (T-box transcription factor 2)
- TOMM34 (translocase of outer mitochondrial membrane 34)

Decreased expression (2):
ZMYM2, KLHDC2

Set: trans-bis-q
